# PLK1 knockdown 96h HA1E

Organism: Homo sapiens
Source: Enrichr library L1000 Kinase and GPCR Perturbations
Set type: genes differentially expressed after knockdown, knockout, mutation or overexpression of the named gene
Resource: https://clue.io/

Up-regulated or higher (300):
ZNF81, ZNF304, MAU2, DNAJA3, GABRG3, TGFA, DNAH2, PVT1, TP53I11, THPO, PADI4, DELEC1, VWA7, ARSF, CEP250, CHRNB3, BLTP1, KIR2DL4, MPL, ZP2, RAB40A, CDS1, ADAMTS9, MAP2K5, UBE3A,
DLGAP1, IGH, KCNK7, PCDHA2, MCM3AP, CAMKK2, ATP8A2, NUP50, RIN3, POLR2A, MINK1, NOS2, SLC22A11, TAS2R7, SOCS7, HSD3B2, FRMD8, UBE2D3, AZGP1P1, CARD10, CBX2, BIN2, MAST2, ARHGEF38, KCNA2,
ARAF, MED12, ZNF839, PLPBP, BAG5, ZBTB7B, NTSR2, PHF8, EXOG, SCN2B, PRX, VPS13A, PDZD7, NCDN, B3GNT4, BAG4, PROC, DPF1, RFX1, NCBP1, JMJD7, AOC2, EFCC1, KCNC3, ITGB3,
PATZ1, RFC1, CHRNE, ANGEL2, LAMA3, NR5A1, ANAPC1, QSER1, SUV39H1, DCTN1, BORCS8, ADCY9, HOXA4, SLC6A12, SLC9A5, PTPN18, SLC1A4, SOCS3, SACK1E, EFNA4, LINC02249, CPLANE2, TBX10, KCNA4, FSTL4,
C14ORF56, H2BC3, LINC01711, AQR, KMT2A, MSN, PFKL, G3BP2, HLA-DOA, C6orf15, MAPK4, YY2, ACADSB, MPIG6B, NSD3, LOC644450, B3GALT1, NT5M, SSX5, RTEL1, PIK3R4, PKNOX1, PIN4, ZFP36L1, ARID3A,
FOXN2, TUBG2, GSTCD, CDC7, RLBP1, FFAR3, OR7C1, MCFD2, RIMS2, CDK13, RHPN1-AS1, DLX4, IFNA21, IVD, PCDHGA9, DPF3, ID2B, NRP2, XYLB, HLCS, ADPRH, TRIP11, CCDC82, JAK3, NEUROD4,
N4BP2L2-IT2, CRYBA4, SLC6A5, AMACR, GHR, CEP290, KRT37, AURKA, EYA3, POLRMT, EML3, TMEM59L, CEP83, PNPLA6, ATP2B3, PAPPA2, DOCK5, ZFP69B, ZNF571, HUWE1, HS3ST3B1, DYRK1A, MYCN, STIP1, WIPF1,
S1PR2, SPTBN2, S100A5, TRAV8-3, NPY2R, CCDC15, SLC2A9, CTPS2, RUNX1, LOC100507424, MAGIX, OR2J3, INF2, LCOR, CAPN11, ZIC4, CEP170B, WNT8B, ASIC3, FBXW4P1, KANSL3, EXOSC2, ING2, LOC100129361, GLE1,
LGI2, WAPL, CD68, MSH3, SHANK2, NFRKB, GTF2A1, BRSK2, SCLY, AAK1, SLC35A3, SLC24A1, URB1, RPL37, NCLN, FAM86C1P, INPP5B, RUNX2, NXF2, INPP4A, KSR1, TRPM3, SLC5A4, TRIM66, SH3TC2,
VANGL1, PRR34, ZZEF1, PRUNE1, OBSCN, VPS53, TMEM209, CRTC1, PDGFB, ARHGEF11, SLC7A4, ABCB4, EIF5B, ITGA9, GATB, CEP63, GNG13, MELTF, ZMYM1, VWA8, DRICH1, PDE7B, OR6A2, KDM8, TBC1D13,
DIAPH3, HEMK1, TAF6L, KRTAP4-7, ZNF41, POLG, SLC6A2, SLC8A1, SMARCA5, HCN4, SP1, SUGP1, RAB7A, CDKL5, MAP1A, LOC730227, DRD4, GPR31, SLC22A14, HERC2P3, NCKIPSD, FRAS1, FAM120C, ATF7IP, GPX5,
SMPD1, NUP188, GPR50, PPP4R2, APBB1, P2RY4, PACC1, CHRNA6, NEK1, BCL2, MFAP3L, FBXL18, PIAS2, MYCNOS, ZNF614, RARS2, ELK1, MCM4, MSX2, TNK2, ZNF174, OR12D2, OR7A17, ZFR2, RNASEL

Down-regulated or lower (300):
ABCA7, ABCC8, ABL2, ACADVL, ACTA2, ACTL6B, ACVR2A, ADAMTSL2, ADAMTSL4, ADRB3, AFG2B, AIRE, ALAS1, ALDOAP2, ANXA2P1, APH1A, API5, APOBEC3F, APPBP2, ARC, ARL4D, ASIC1, ASIC4, ATP1B4, ATXN2L,
AURKC, BMP3, BNIP1, C13ORF41, C1orf159, C1QL1, C2CD5, C5AR2, CABP5, CACNA1G, CACNG4, CBARP, CBX8, CCDC144A, CCDC57, CCDC9, CCN2, CCT8L2, CD226, CD2BP2, CDK4, CDKL2, CDKN2A-AS1, CELA2A, CELA2B,
CENPO, CHRNA10, CHTOP, CLASP2, CLK3, CLPS, CNGB3, COL14A1, CRYGA, CRYGB, CSNK1G1, CSRP1, CYB5B, CYP2A7P1, DALRD3, DDAH1, DDR1-DT, DDX47, DGCR11, DNAJB12, DSCR4, DUS2, DUX1, DUX4L8, E2F1,
E2F6, EDN2, EEF1AKMT2, EGR1, EMILIN2, EMSY, ENTPD2, ERBB3, ERP44, EXOC6B, F10, FAM182A, FAM182B, FAM66D, FANCA, FGF6, FLJ11710, FNBP4, FUS, GALR1, GAN, GARRE1, GINS3, GJA8, GLRA1,
GNB5, GP6, GPR45, GRIK2, GRK1, GRTP1, GSTT4, GTPBP3, H2BC11, HIF1A, HNF1A, HNRNPA1, HOXC13, HROB, HTR1A, HTR6, HUNK, ICA1, IKBKB, IL2, IL3, IL4, IMPG2, INSL6, IQCK,
IRS4, IST1, KATNA1, KBTBD4, KCNH4, KCNN1, KCNQ4, KDM4D, KIF1C, KLHL22, KRTAP5-9, LHX5, LIMS2, LINC00260, LMAN2, LMBR1L, LOC100131298, LOC100294145, LOC284244, LRRC37BP1, LSM5, LTA, LUC7L, MAL, MBL1P,
MDM2, MKRN7P, MMP16, MRTFA, MTMR3, MTNR1A, MVK, MYO7B, MYT1, NAE1, NAGLU, NENF, NEUROG1, NIN, NKX6-1, NME7, NOCT, NOP14-AS1, NUDT13, NUP42, OAZ3, ONECUT1, OR1A1, OR7E19P, OR7E24,
OTUD7B, PAGR1, PCNP, PDE8A, PFN1, PISD, PKD2L2, PLA2G3, PLEKHF1, PLEKHH3, PNLIP, POLR2C, POU3F4, POU4F2, PPIA, PPIAL4A, PPIEL, PRDM8, PRKCG, PRKRIP1, PRMT8, PRSS22, PSMD2, PSPN, PTPN6,
PTPN9, PURG, PXDN, RAD9A, RANBP10, RARB, RBL1, RCE1, RHO, RND2, RND3, RNF138, RNF146, RNF25, RNF40, RNF5, RNF8, RPGRIP1, RPL10, RPL23AP53, RPS27A, RPS29, RPS4Y1, RPSA, RREB1,
SAA3P, SAFB, SCAND2P, SCAPER, SCGB2A1, SCN5A, SCN7A, SDF2, SELENOF, SEMA3E, SETDB1, SFRP5, SGF29, SH2D3A, SHOX, SIGLEC8, SIRT4, SIRT5, SLC18A3, SLC19A4P, SLC6A11, SMAD9, SNAP91, SNRNP35, SNTB2,
SNW1, SNX15, SPACA1, SPIDR, SRCAP, SSH3, SSTR5, STK11, STX12, TCN2, TFIP11, THOC5, TINF2, TLE6, TMCO1, TMLHE, TMUB2, TNFSF15, TOP3B, TRADD, TREM1, TSSK1B, UCP3, UIMC1, ULK2,
UPF2, USP49, VEZT, VPS41, VPS4A, VSX1, WDR59, WDTC1, YIF1B, YY1AP1, ZBTB5, ZBTB7C, ZCCHC10, ZDHHC4, ZMAT5, ZNF16, ZNF234, ZNF286A, ZNF3, ZNF335, ZNF764, ZNF821, ZSCAN12, ZSCAN26, ZSWIM8
